idiopathic pulmonary fibrosis DOID-0050156 human GSE24206 sample 868
Homo sapiens, Enrichr library Disease Perturbations from GEO

Study: GSE24206
Set type: genes differentially expressed in disease samples or models against controls
Resource: http://www.ncbi.nlm.nih.gov/geo/

Up-regulated or higher (328):
ABCA13, ACE, ADGB, ADORA2B, ADRA2A, ALDH1A3, ALDH3A1, ALOX15, APLNR, APOBEC3B, APOC1, AQP3, ARMC3, ASPN, BBS5, BHLHE41, BPIFA1, BPIFB1, BSG, BTBD2, C12orf75, C1QTNF2, C7orf57, C8orf34, CAPN8,
CAPS, CAPS2, CAPSL, CCDC170, CCDC190, CCDC74A, CCDC78, CCDC80, CCL18, CCL24, CCNA1, CCND1, CD24, CDH3, CDHR3, CENPT, CEP126, CEP55, CFAP184, CFAP263, CFAP276, CFAP53, CFHR1, CHI3L1, CHIT1,
CHST9, CIMAP3, CIMIP1, CIMIP2B, CLCA2, CLDN1, CLDN3, CLDN7, CLIC6, CMPK2, CNTN3, COG7, COL10A1, COL15A1, COL1A1, COL3A1, COMP, COXFA4L3, CPXM1, CRIP1, CRISPLD1, CTHRC1, CTSD, CTSK, CXCL12,
CXCL13, CXCL14, CXCL5, CXCL6, CYP24A1, CYP2F1, CYP2S1, DAW1, DCSTAMP, DDR1, DDX3Y, DDX60, DHRS9, DLEC1, DMBT1, DNAAF10, DNAAF6, DNAI2, DNAI7, DNALI1, DNASE2B, DPT, DRC12, DSC3, DYDC2,
DYNLRB2, ECRG4, EFCAB12, EFHB, EGFEM1P, EGFL6, EIF1AY, ENG, ENPP5, EPHA3, EPHX1, EPHX2, EPSTI1, ERICH5, EVL, FABP4, FAM216B, FAM81B, FANK1, FBLN2, FBP1, FBXO6, FGG, FNDC1, FPR3,
GABRP, GALNT6, GLB1L, GPR87, GREM1, GSTT1, GXYLT2, HLA-DRB4, HOATZ, HS6ST2, IFI44, IFI44L, IFI6, IFIT1, IFIT3, IGFBP2, IGFBP4, IGHA2, IGHG2, IGHV3-23, IGHV4-31, IGK, IGKC, IGKV1OR2-108, IGKV3D-15,
IGL, IGLJ3, IGLV2-11, IGLV2-23, IL13RA2, IL33, IRF6, ISG15, KDM1B, KDM5D, KIF21A, KLHL13, KRT14, KRT15, KRT17, KRT5, KRT6A, LAMP5, LCN2, LGALS3BP, LINC00260, LINC00537, LOC100287927, LOC100290036, LOC100505764,
LOC100505946, LOC100506501, LOC100506582, LOC100507455, LOC158402, LRRC36, LRRC46, LRRN1, LY6E, LY75, MACC1, MDK, MEOX1, MFAP2, MGP, MMP1, MMP10, MMP12, MMP7, MNS1, MORN3, MOV10, MS4A14, MSLN, MSMB,
MUC16, MUC5AC, MUC5B, MX1, MXRA5, NBL1, NME5, NPIPB3, NR1H3, NTM, NTS, OAS1, OAS2, OAS3, OASL, OGN, PAMR1, PEX6, PGCKA1, PLA2G7, PLD3, PLEKHS1, PLPP2, PLPPR4, PNPLA6,
PPBP, PPDPF, PPP1R16A, PPP1R1B, PRMT6, PROM1, PRR15, PRSS12, PSCA, PSD3, PTGDS, PTGFRN, PTPRZ1, RABL2A, RAMP2, RBM20, RFX2, RGS5, RHBDD2, ROBO2, ROGDI, RPS4Y1, RSAD2, RSPH1, RTP4,
RYR1, S100A2, SCARA3, SCG5, SCGB1A1, SCGB2A1, SCGB3A1, SCN4B, SEMA3G, SERPINB11, SERPINB3, SERPINB4, SERPINB5, SERPIND1, SERPINI2, SFN, SFRP2, SFRP4, SGPP2, SLC27A2, SLC28A3, SLC44A4, SLC4A11, SLC4A4, SLFN13,
SNTN, SORD, SOX18, SPA17, SPATA17, SPATA18, SPATS1, SPI1, SPMIP6, SPOCD1, SPP1, ST6GALNAC1, STEAP3, STOML3, SULF1, SYTL1, TAPT1-AS1, TEKT1, THY1, TMEM178A, TMEM190, TMEM231, TMEM232, TMEM35A, TMEM54,
TNFRSF21, TNIP3, TOGARAM2, TPPP3, TREM2, TRIP13, TSPAN11, TSPAN15, TSPAN8, TTC29, TXLNGY, UBD, UCP2, UGT1A10, UGT1A6, UPK3B, USP18, USP9Y, VILL, VSIG1, VTCN1, WDR49, XAF1, ZBBX, ZBED8,
ZDHHC11, ZMAT3, ZNF474

Down-regulated or lower (271):
AASS, ACAT2, ACSL1, ADAMTS1, ADAMTS8, ADGRG2, ADGRG3, ADM, ADORA3, AGER, AGTPBP1, AGTR1, ALKAL2, ANKRD20A3P, AOC3, AOX1, APOBEC3A, APOLD1, ARG1, ARHGAP45, BDNF, BMX, BNIP3, BTNL8, BTNL9,
C3AR1, C4BPA, CA3, CA4, CASS4, CBFA2T3, CBS, CCBE1, CCK, CCL2, CCN1, CCN5, CCNL1, CCR2, CD163, CD177, CD69, CDH13, CH25H, CHI3L2, CHRDL1, CHST15, CLDN18, CLDN5, CLEC2B,
CLEC4A, CLEC4D, CLEC4E, CMTM2, COL6A5, CR1, CRISP3, CRYAB, CSF3R, CSRNP1, CTH, CXCL3, CXCL8, CXCR2, CXCR4, CYP4F3, CYTIP, DDIT3, DEFA3, DEFA4, ECHDC3, EDNRB, EGR1, EGR3, ERRFI1,
EVI2B, F13A1, F8, FADS1, FAM107A, FAM13A-AS1, FCGR3B, FFAR2, FGL1, FIBIN, FKBP5, FLJ35700, FLJ36848, FLT3, FMO2, FOS, FOSB, FOXQ1, FPR1, FPR2, GADD45B, GALNT15, GCA, GCOM1, GKN2,
GLT1D1, GPIHBP1, GPM6B, GPR183, GPR84, GPX3, GRIA1, H19, H2BC8, HAL, HCLS1, HIF3A, HLX, HSD17B6, HSPA2, ICAM3, IER2, IER3, IFRD1, IL18R1, IL18RAP, IL1R2, IL33R, IL6, INMT,
INSIG1, IP6K3, IRAK3, ITGA10, JUN, JUNB, KDR, KLRB1, KLRF1, LEAP2, LIFR, LINC00312, LINC00622, LINC00968, LMNB1, LOC100288985, LOC100289049, LOC100506312, LOC100506699, LOC100510495, LOC100510692, LOC285812, LOC338620, LRRC32, LRRN3,
LRRTM2, LYVE1, MAFF, MAMLD1, MAOA, MAP3K8, MGAM, MMP8, MMRN1, MORF4L2, MPEG1, MROCKI, MS4A15, MT-ND6, MT1M, MXD1, NAMPT, NEXN, NFE2, NFIL3, NFKBIZ, NLRP3, NR4A2, NUAK1, OLAH,
OLFM4, ORM1, OTULINL, P2RY1, P2RY12, P2RY8, PAPSS2, PDE4B, PEBP4, PELI1, PFKFB3, PGC, PHACTR1, PHACTR3, PI3, PIGA, PIK3R1, PKHD1L1, PPP1R14A, PROK2, PRR16, PTGS2, PTPRB, PTPRG, PTX3,
RASD1, RASSF2, RCSD1, RESF1, RFLNB, RGL4, RGPD2, RGS18, RGS2, RHOH, RIPOR2, RNASE2, RNF182, RXFP1, S100A12, S100A8, S100A9, S1PR1, SAA2, SAMSN1, SCGB3A2, SCN7A, SDR16C5, SELL, SERPINA3,
SERTM1, SIGLEC10, SIGLEC12, SLC16A7, SLC19A2, SLC2A14, SLC2A3, SLCO4A1, SLIT2, SNHG5, SNORA28, SOD2, SOSTDC1, SOX17, SPARCL1, SRPX, ST6GALNAC3, STARD13-AS, SULT1B1, TCF21, TFPI, TGFBR3, THBS1, TIMP4, TLR1,
TLR2, TLR4, TMEM71, TMEM97, TMTC1, TNFAIP3, TNFRSF10C, TNFRSF11B, TNNC1, TSIX, USP53, VEGFD, VGLL3, VNN1, VNN2, VSIR, WASF3, WWC2, XIST, ZNF331, ZNF385B
